# LJP008 MCF7 24H-(-)-JQ1-10

Organism: Homo sapiens
Source: Enrichr library LINCS L1000 Chem Pert
Set type: genes differentially expressed after treatment with a drug or compound
Resource: https://clue.io/

Up-regulated or higher (40):
HLA-DQA1 KLF4 NDRG1 PTGDS KRT5 IGFBP7 H2BC21 LIMA1 NEDD9 KCTD12 AMOTL2 EIF5A P4HTM SNAP25 FN1 SDC4 CAST SLC6A8 SH3BGRL EDNRA TIMP3 CDC42EP3 ANK3 CLU CD24
CREB3L2 NT5E EPAS1 ADM FGFR2 CKB LDHB JAG1 TXNIP ITPR1 CDH1 TOMM34 GABRP KRT14 LGALS2

Down-regulated or lower (31):
- ADIPOQ (adiponectin, C1Q and collagen domain containing)
- ANXA3 (annexin A3)
- APOC1 (apolipoprotein C1)
- AZGP1 (alpha-2-glycoprotein 1, zinc-binding)
- BID (BH3 interacting domain death agonist)
- BMP7 (bone morphogenetic protein 7)
- CCL20 (C-C motif chemokine ligand 20)
- CCNE2 (cyclin E2)
- CEMIP (cell migration inducing hyaluronidase 1)
- CFB (complement factor B)
- CHI3L1 (chitinase 3 like 1)
- G0S2 (G0/G1 switch 2)
- ID4 (inhibitor of DNA binding 4)
- IFITM2 (interferon induced transmembrane protein 2)
- IFITM3 (interferon induced transmembrane protein 3)
- IFRD2 (interferon related developmental regulator 2)
- LCK (LCK proto-oncogene, Src family tyrosine kinase)
- OLR1 (oxidized low density lipoprotein receptor 1)
- PDZK1 (PDZ domain containing 1)
- PLAC8 (placenta associated 8)
- SCGB1D2 (secretoglobin family 1D member 2)
- SERPINA3 (serpin family A member 3)
- SOX11 (SRY-box transcription factor 11)
- SPON1 (spondin 1)
- TFF1 (trefoil factor 1)
- TFR2 (transferrin receptor 2)
- TLR4 (toll like receptor 4)
- TM4SF1 (transmembrane 4 L six family member 1)
- TNNT1 (troponin T1, slow skeletal type)
- TSPAN8 (tetraspanin 8)
- ZMYM2 (zinc finger MYM-type containing 2)
